Gene set: Apigenin
Species: Homo sapiens
Database: Enrichr library LINCS L1000 Chem Pert Consensus Sigs
Set type: genes differentially expressed after treatment with a drug or compound
Resource: https://maayanlab.cloud/sigcom-lincs/#/Download

Up-regulated or higher (243):
PSTPIP2 MCTP1 ITPR1 OBSL1 PXMP2 GPX1 STEAP3 SOX9 ZNF512B SPARCL1 INSM1 RNASE6 YRDC TFPI2 SMIM7 DAP SPATA20 SCRIB PODXL CD302 ATP6AP1 TRIAP1 SESN1 SERPINA3 AMACR
EEF1A2 HMGN5 TNS3 FMO2 CUX2 SERPINA5 DNTTIP2 BAG5 CAPNS1 NPY1R KRT7 UCP2 CHPF ADO TMEM230 ADGRA3 AIF1 CYTL1 CEBPD KCND3 TTC3 MACF1 PER2 PAX6 RNF128
TSPAN3 BBS1 PNPO NNT CAPZB PDGFC ALDH6A1 GAD1 NACC2 FUCA1 IRAK1 CPVL ACP6 ELK3 MSMB C3 RHOA GPAA1 DCAF10 ZNF264 ABAT RNASET2 HLA-A PDZK1 SACS
SSR3 AGR2 PALLD AHCYL1 ALDH5A1 TAPBP TICAM1 AKAP8L DPYSL3 PPP1R9A CYFIP1 GGT1 GALNT7 AKIRIN1 ALG8 TMED2 GLRB PLPBP STARD13 EHBP1 DDOST EIF2S3 IPO5 CFI NRN1
SLC15A2 SLC39A6 DALRD3 MICAL2 TRIO MYOF HACD1 MYO5C LY86 TIMM9 CST4 LAMA5 APOC2 HBEGF MSLN NUTF2 EGR2 P4HB MAFF CTSS VGLL4 LST1 MYCBP FOSL1 ANOS1
RAP2C NIP7 HNMT KHDC4 CCL8 ZKSCAN1 ACYP2 RRS1 ESR1 ARF4 LZTS3 ARMCX2 TSPAN12 TMOD1 SLC7A11 DAPK1 SORBS1 COL11A1 SEMA3B KHDRBS3 PGC GSTT1 FASTKD5 AQP1 KCNJ16
FOLR1 MARCKS AREG ZNF146 SLC1A3 RGCC FABP7 OGFOD3 ARHGDIB GPM6A SPCS1 PRDX4 ADORA2B CP GAS2 TMEM147 MS4A4A COASY KLK11 GREB1 PEG3 MYRF ZNF22 ASCL1 YTHDF1
RSL1D1 CHERP WEE1 ZNF551 AKAP8 BCCIP ZBTB18 ITGB2 WT1 BEX1 ZFR FOXG1 GSDME DNAAF5 HUWE1 RNASE1 ATP2A2 AGT RBP1 TFF1 IMPDH2 SELENOF SDF4 A2M F3
TSPAN8 LGALS3BP FBP1 SH3BGRL DDB2 PRNP UBE3B TM4SF1 SUV39H1 FAM120A RPL36 STX16 SCG5 RAD23A CST3 MYCL RBBP6 TFF3 GANAB P4HTM GUCY1A1 ITGA3 ZMAT3 SFTPA2 RRP8
LPL MYC GSTM3 BHLHE40 CPE CD93 MGST2 ACBD3 TIPARP PAXIP1 MN1 CES1 ACADM ERLIN2 LAPTM5 ASPN RIPK2 SPRY2

Down-regulated or lower (243):
AADAC, ACSL1, ADGRG2, ADM, AKR1B10, AKR1C1, AKR1C2, ANPEP, AOPEP, AQP3, ARID4B, ATP1B1, ATP2B1, AURKB, AUTS2, AVPI1, BCL2A1, BLMH, BLNK, BTG1, CASC3, CASP7, CBLB, CBR3, CCNB2,
CCNG2, CD55, CD69, CD79B, CDC20, CDC25B, CDK7, CEACAM5, CEACAM6, CEACAM7, CEMIP, CENPU, CFD, CHD1, CITED2, CKS2, COL5A2, CRABP2, CREM, CRISPLD2, CSF2RB, CSTA, CXCL1, CXCL12, CXCL8,
CYB5R2, DDIT3, DDX10, DNAJB1, DNAJB2, DNAJB9, DSG3, DUSP1, DUSP3, DUSP5, ECD, EFHD1, EGLN2, EMP2, EMX2, ENAH, EXT1, EZH2, FAR2, FCGBP, FDFT1, FOXO4, FTH1, FZD7, GALNT12,
GCH1, GLRX, GNLY, GPR137B, GPRC5A, GTPBP8, GULP1, HAS2, HBB, HBP1, HEPH, HMGB1, HMGCR, HMGCS1, HMOX1, HOXB7, HOXC6, HSPA1A, HSPA2, HSPA8, HSPH1, ICOS, ID2, IDI1, IFRD1,
IGFBP5, IMPA2, INHBA, INSIG1, IRF7, ISG20, ITIH5, JADE2, JAK2, JCHAIN, JMJD6, JUN, JUP, KCNJ15, KCNJ2, KDM3A, KEAP1, KLF2, KLHDC2, KLHL21, KLHL24, KLHL9, KRT14, KRT15, KRT5,
KRT6A, LBH, LBR, LCN2, LITAF, LPAR6, LTBP1, LXN, LYPD3, MAB21L2, MAF, MALT1, MAT2A, MCAM, MSRB1, MT1X, MTUS1, MX1, NAMPT, NDE1, NDRG1, NMI, OAS1, OGA, PAX5,
PCK1, PCOLCE2, PCSK5, PDGFRA, PFKFB3, PHIP, PHTF2, PKIA, PKP1, PLIN2, PMM2, PNP, POU2AF1, PPBP, PPP1R3C, PRODH, PROM1, PSMC6, PSMD11, PTPRG, PTS, RAB29, RASA1, RBPJ, RGS1,
RGS13, RGS2, RHOB, RNF24, RRM2, RUBCNL, S100A7, S100A8, S100A9, S100P, SCGB2A2, SERPINB9, SERPINE2, SGK1, SH3BP5, SIRT1, SLC12A2, SLC16A6, SLC20A1, SLC2A3, SLC2A6, SLC38A2, SLC39A8, SMAGP, SOX4,
SPIB, SPINK5, SPON2, SQSTM1, SRSF3, SRSF7, STX4, STX7, TAX1BP1, TCF4, TCN1, TEX10, TFDP2, TFPI, TGFBR3, TGIF1, THBS2, TLE4, TMX4, TNFSF10, TP63, TRIM2, TRIM29, TUBA1A, TUBA4A,
TUBB2A, UAP1, UBE2B, UBL3, VAMP1, VDR, VNN2, WASHC4, WNT5A, XYLT1, YPEL5, ZC2HC1A, ZEB2, ZFYVE16, ZMIZ1, ZNF318, ZNF586, ZNF638
